# LJP006 MCF10A 3H-PD-0325901-3.33

Organism: Homo sapiens
Source: Enrichr library LINCS L1000 Chem Pert
Set type: genes differentially expressed after treatment with a drug or compound
Resource: https://clue.io/

Up-regulated or higher (49):
ADCY9, ADD3, AQP3, AUTS2, BEX1, CHPT1, CLIC3, CRYAB, CXCL12, DMBT1, FGFR3, GGH, GPNMB, GREM1, HMGN3, HOXC6, IGKC, IRF4, KRT13, KRT6A, LOX, LY6D, MTSS1, NRN1, NUPR1,
ODAM, OLR1, PEBP1, PIK3R1, PLCB4, QPRT, RBKS, RGS2, RPS27L, S100A8, S100A9, SDC2, SLC27A2, SLC2A5, SPRR1A, SPRR1B, SPRR2B, ST6GALNAC2, TCF4, TGFBI, TNFSF10, TSC22D3, TUBB6, TYRP1

Down-regulated or lower (72):
GSTT1, EIF4A1, HMGA2, EXT1, FZD5, EGR1, HES1, MGLL, FOSL1, HLA-DPA1, SPRY4, DDX3Y, VEGFA, DUSP6, GOLM1, GABRP, SRI, SPRY2, STX1A, BHLHE40, UPP1, NET1, GEM, LIF, CCND1,
EGR2, SFRP4, PTPRK, ARL4C, ITGA6, SOX9, SPRED2, TNFRSF21, KDM5D, ZFP36L1, F3, EGR3, HBEGF, RPL10, PHLDA2, BMP2, MAFF, EIF1AY, CDC42BPA, LDLR, DUSP4, TMEM158, SRPX2, RARRES2, PRKACB,
FJX1, CCL20, PTPRE, IGF2BP3, SDC4, PLAU, ICAM1, PTN, ALDH1A2, FAS, SPON1, TNFRSF12A, MYC, IER3, CHN1, GUCY1A1, EGFR, EPHA2, IER2, SCG5, TM4SF1, PHLDA1
